Gene set: CPC006 NCIH2073 6H-ro 28-1675 ?-160.0
Species: Homo sapiens
Database: Enrichr library LINCS L1000 Chem Pert
Set type: genes differentially expressed after treatment with a drug or compound
Resource: https://clue.io/

Up-regulated or higher (101):
AAGAB, ACKR4, ACSF2, ACTG1, ADAM10, ADCY2, ADH5, ADSL, AK2, AKR1B1, ALMS1, ALPG, ANP32A, APOE, ARID5A, ASB4, ASRGL1, ATP1B1, AURKA, BAZ2A, BCL10, BLK, BLVRB, C1QA, C2CD5,
CA4, CARMIL1, CASKIN2, CASP1, CASR, CAV1, CAV2, CCL25, CD40, CDH3, CDHR1, CEACAM1, CENPN, CHCHD7, CLN3, COL8A2, CXCL9, CYP2J2, CYP2W1, DCAF10, DKK3, DNAH9, DNASE1L1, DPT, DRD2,
DSP, DYNC2LI1, EDEM2, EGFR, ELK4, EMC7, EPOR, EPS8L1, ERLIN1, FAM149B1, FBXL12, FBXO9, FFAR2, FPGS, GPD2, GRID2, GULP1, HACD3, HDAC6, HEATR1, HSD17B11, HTR5A, IL6ST, JUN, KCNA6,
KIF2C, KIF5C, LEPR, LIMCH1, LINC03124, MAIP1, MYDGF, MYLK, NDUFS3, NPBWR2, PCDH7, PHKB, PLEKHH3, PPP4C, PTK2B, RBM15B, RRP8, SLC27A3, SLC5A6, SNCA, STUM, TBKBP1, TRIM13, UBQLN2, WASHC3,
ZNF148

Down-regulated or lower (71):
- ITIH4 (inter-alpha-trypsin inhibitor heavy chain 4)
- GRK3 (G protein-coupled receptor kinase 3)
- EED (embryonic ectoderm development)
- CENPC (centromere protein C)
- IGHM (immunoglobulin heavy constant mu)
- ITPR1 (inositol 1,4,5-trisphosphate receptor type 1)
- BATF (basic leucine zipper ATF-like transcription factor)
- RAP1GAP (RAP1 GTPase activating protein)
- DRAM1 (DNA damage regulated autophagy modulator 1)
- CDC16 (cell division cycle 16)
- MAP2K2 (mitogen-activated protein kinase kinase 2)
- ETF1 (eukaryotic translation termination factor 1)
- CA12 (carbonic anhydrase 12)
- ANGPT2 (angiopoietin 2)
- ALG6 (ALG6 alpha-1,3-glucosyltransferase)
- DRD1 (dopamine receptor D1)
- ARHGAP28 (Rho GTPase activating protein 28)
- HSPH1 (heat shock protein family H (Hsp110) member 1)
- ABCG1 (ATP binding cassette subfamily G member 1)
- LHCGR (luteinizing hormone/choriogonadotropin receptor)
- AOX1 (aldehyde oxidase 1)
- OXCT1 (3-oxoacid CoA-transferase 1)
- NCR3 (natural cytotoxicity triggering receptor 3)
- MEIS3P1 (Meis homeobox 3 pseudogene 1)
- RNH1 (ribonuclease/angiogenin inhibitor 1)
- NRTN (neurturin)
- LINC01565 (long independently transcribed non-coding RNA 1565)
- NBR1 (NBR1 autophagy cargo receptor)
- YRDC (yrdC N6-threonylcarbamoyltransferase domain containing)
- DSG2 (desmoglein 2)
- AGTR2 (angiotensin II receptor type 2)
- MTMR7 (myotubularin related protein 7)
- OLFML2B (olfactomedin like 2B)
- COMT (catechol-O-methyltransferase)
- BBS4 (Bardet-Biedl syndrome 4)
- ANAPC5 (anaphase promoting complex subunit 5)
- EHMT1 (euchromatic histone lysine methyltransferase 1)
- CBFA2T2 (CBFA2/RUNX1 partner transcriptional co-repressor 2)
- CDC25B (cell division cycle 25B)
- EML3 (EMAP like 3)
- DKK3 (dickkopf Wnt signaling pathway inhibitor 3)
- COPZ1 (coat protein complex I subunit zeta 1)
- ZNF586 (zinc finger protein 586)
- RASGRF1 (Ras protein specific guanine nucleotide releasing factor 1)
- CCL5 (C-C motif chemokine ligand 5)
- CPA2 (carboxypeptidase A2)
- P2RY14 (purinergic receptor P2Y14)
- SESN1 (sestrin 1)
- RRAGA (Ras related GTP binding A)
- NRSN2 (neurensin 2)
- CEP135 (centrosomal protein 135)
- WASF3 (WASP family member 3)
- RNMT (RNA guanine-7 methyltransferase)
- IFT122 (intraflagellar transport 122)
- TLK1 (tousled like kinase 1)
- CYP1A2 (cytochrome P450 family 1 subfamily A member 2)
- CHD8 (chromodomain helicase DNA binding protein 8)
- ATN1 (atrophin 1)
- COX7C (cytochrome c oxidase subunit 7C)
- PREPL (prolyl endopeptidase like)
- MELK (maternal embryonic leucine zipper kinase)
- ASGR2 (asialoglycoprotein receptor 2)
- CD40 (CD40 molecule)
- CORO1A (coronin 1A)
- KAT8 (lysine acetyltransferase 8)
- TMEM109 (transmembrane protein 109)
- DYRK1B (dual specificity tyrosine phosphorylation regulated kinase 1B)
- GRM1 (glutamate metabotropic receptor 1)
- COLGALT2 (collagen beta(1-O)galactosyltransferase 2)
- COG7 (component of oligomeric golgi complex 7)
- CYLD (CYLD lysine 63 deubiquitinase)
